CPC002 VCAP 24H-mdl-28170-10.0
Homo sapiens, Enrichr library LINCS L1000 Chem Pert

Set type: genes differentially expressed after treatment with a drug or compound
Resource: https://clue.io/

Up-regulated or higher (73):
ADA, ADD3, AKR1C3, ANP32A, ARHGAP12, ARID4B, ATG12, B3GALT4, B4GALT1, BAZ2A, CA14, CACYBP, CCHCR1, CDC16, CDK10, CEP104, CLCNKB, CLDN11, COMMD8, CPOX, CPSF7, DPF2, DUSP14, ECEL1, EIF3G,
ETF1, EZR, GBE1, GNAS, GNRHR, GYG2, IFI44L, IL6ST, IREB2, ITGA10, ITGA2B, ITPR1, KAZALD1, KERA, KIF17, KLHL9, LCN2, LHCGR, LMO4, MAP2K2, MAT2A, MEIS3P1, MSX1, MTMR7, NBR1,
NCK1, NCR3, NEUROG3, NOX4, NPHS1, NPM1, NR0B1, NRXN2, OSBPL7, PARM1, PIGF, PMS2P5, PSG3, RNMT, SPAG1, TMEM70, WASHC3, XK, ZNF132, ZNF365, ZWINT, ZXDB, ZXDC

Down-regulated or lower (26):
AP1S1, MYL9, HCG4B, BCL10, ATXN2L, DAXX, BCKDK, AFF1, NPY, MMP1, ABCG1, ACOX1, KDM3A, APOA1, LYRM1, CD46, AQP1, PLEKHJ1, CALU, NMT1, CGRRF1, ZSCAN12, ADAMTS7, TMEM109, DPM3,
NPR2
